# fulvestrant homo sapiens gpl570 gse22533 chdir (part 2 of 2)

Organism: Homo sapiens
Source: Enrichr library Drug Perturbations from GEO 2014
Set type: genes differentially expressed after treatment with a drug or compound
Resource: http://www.ncbi.nlm.nih.gov/geo/

Up-regulated or higher, continued:
MARCHF6 MARCKS MARK1 MARK4 MARS1 MARS2 MAST2 MAST4 MASTL MAT2A MAT2B MATK MATR3 MAU2 MAZ MBD3 MBD4 MBLAC1 MBLAC2 MBNL1 MBNL3 MBOAT1 MBOAT7 MCAM MCF2
MCFD2 MCM10 MCM2 MCM3 MCM3AP MCM3AP-AS1 MCM4 MCM5 MCM6 MCM7 MCM8 MCMBP MCOLN2 MCPH1 MCRIP2 MCRS1 MCTP2 MCUB MCUR1 MDC1 MDFIC MDM2 MDM4 MDN1 ME2
MEA1 MECR MED1 MED10 MED12L MED13 MED13L MED20 MED21 MED22 MED27 MED28 MED30 MED4 MED7 MEF2A MEG3 MEIOC MEIS1 MELK MELTF MELTF-AS1 MEN1 MEPCE MEPE
MESD MEST METAP1 METAP2 METRNL METTL1 METTL13 METTL15 METTL16 METTL21A METTL22 METTL26 METTL2A METTL3 METTL4 METTL5 METTL6 METTL8 MEX3A MEX3C MEX3D MFAP3 MFAP3L MFHAS1 MFN2
MFSD12 MGA MGAT2 MGC27345 MGC2752 MGME1 MGST1 MIA MIB1 MICAL2 MICAL3 MICB MICOS10 MICOS13 MIEF1 MIER1 MIER2 MIF MIIP MIMS1 MIPOL1 MIR17HG MIR4453HG MIR600HG MIR924HG
MIRLET7BHG MIRLET7D MIS12 MIS18A MIS18BP1 MITF MIX23 MKI67 MKKS MKRN2 MKX MLEC MLF1 MLH1 MLH3 MLLT10 MLLT11 MLST8 MLXIP MMACHC MMD MMP12 MMP16 MMP27 MMP9
MMRN2 MMS19 MND1 MNS1 MNX1-AS1 MOB1A MOB3B MOCOS MOCS2 MOGAT1 MORC2 MORC2-AS1 MORN1 MORN4 MPC1 MPDU1 MPHOSPH10 MPHOSPH6 MPHOSPH9 MPL MPP2 MPP4 MPPED2 MPZL1 MRE11
MREG MRGBP MRGPRF MRM2 MRM3 MROH1 MRPL1 MRPL11 MRPL12 MRPL13 MRPL14 MRPL15 MRPL16 MRPL17 MRPL18 MRPL19 MRPL2 MRPL20 MRPL21 MRPL22 MRPL23 MRPL24 MRPL27 MRPL28 MRPL3
MRPL30 MRPL32 MRPL35 MRPL36 MRPL37 MRPL38 MRPL39 MRPL4 MRPL40 MRPL42 MRPL43 MRPL46 MRPL47 MRPL48 MRPL50 MRPL51 MRPL52 MRPL55 MRPL57 MRPL58 MRPL9 MRPS10 MRPS11 MRPS12 MRPS15
MRPS16 MRPS18A MRPS18B MRPS18C MRPS2 MRPS23 MRPS24 MRPS25 MRPS26 MRPS28 MRPS30 MRPS31 MRPS34 MRPS5 MRPS6 MRPS9 MRRF MRS2 MRTO4 MSANTD3 MSANTD4 MSH2 MSH3 MSH5 MSH6
MSI1 MSI2 MSMB MSTN MSTO1 MSTO2P MSX1 MTA1 MTA2 MTARC1 MTBP MTCH2 MTCL2 MTCP1 MTDH MTERF3 MTF1 MTF2 MTFMT MTFP1 MTFR2 MTG2 MTHFD1L MTHFD2 MTHFD2L
MTHFSD MTIF2 MTLN MTMR1 MTMR2 MTMR4 MTMR8 MTMR9 MTNAP1 MTO1 MTPAP MTR MTREX MTRF1 MTRFR MTRR MTX1 MTX2 MTX3 MUC17 MUM1 MUTYH MVB12B MXD3 MYB
MYBBP1A MYBL1 MYBL2 MYC MYCBP MYCBP2 MYEF2 MYG1 MYH10 MYH11 MYH7B MYL1 MYL10 MYL12B MYLK MYNN MYO10 MYO19 MYO1D MYO3B MYO7A MYRIP MZT1 MZT2A MZT2B
N28178 N4BP1 N4BP2 NAA10 NAA15 NAA16 NAA20 NAA25 NAA30 NAA40 NAA50 NAA80 NAB1 NAB2 NABP1 NABP2 NACC1 NACC2 NADK NAE1 NAF1 NAGA NALF2 NANOS3 NANP
NAP1L1 NAP1L4 NAPEPLD NARS2 NASP NAT10 NAV1 NAV2 NAV3 NAXE NBEAL1 NBL1 NBN NBPF1 NBPF11 NBPF8 NCAPD2 NCAPD3 NCAPG NCAPG2 NCAPH NCAPH2 NCBP1 NCBP2 NCBP3
NCKIPSD NCLN NCOA6 NCOA7 NCOR2 NCR3 NCS1 NDC1 NDC80 NDE1 NDRG2 NDUFA6 NDUFA9 NDUFAB1 NDUFAF1 NDUFAF2 NDUFAF4 NDUFAF5 NDUFAF8 NDUFB10 NDUFB6 NDUFB8 NDUFB9 NDUFS1 NDUFS3
NDUFS6 NDUFS8 NDUFV3 NECAB2 NECTIN1 NEDD1 NEDD4L NEDD9 NEIL2 NEIL3 NEK2 NEK3 NEK4 NEK6 NELFA NELFCD NELFE NELL1 NEMP1 NEMP2 NENF NES NET1 NETO1 NETO2
NEURL1B NF1 NF2 NFAM1 NFATC1 NFATC2IP NFATC3 NFE2L2 NFE2L3 NFIA NFIC NFIL3 NFIX NFKBIB NFKBID NFKBIZ NFRKB NFU1 NFX1 NFXL1 NFYA NFYB NGDN NGLY1 NHEJ1
NHERF1 NHLRC2 NHP2 NHSL1 NIF3L1 NIFK NIN NINJ2 NIP7 NIPA1 NIPA2 NIPAL2 NIPBL NIT2 NKAIN1 NKAIN3 NKAPD1 NKRF NKX1-1 NKX2-2 NLE1 NLN NLRP5 NMB NME1
NME1-NME2 NME2 NME4 NME7 NMRAL1 NMT1 NMT2 NMU NNMT NNT NOAZFP NOB1 NOC2L NOC3L NOC4L NOD2 NOL10 NOL11 NOL12 NOL4 NOL6 NOL7 NOL8 NOL9 NOLC1
NOM1 NOMO3 NOP14 NOP16 NOP2 NOP56 NOP58 NOP9 NOPCHAP1 NOVA1 NPAT NPEPPS NPHP1 NPL NPM1 NPM1P12 NPM1P22 NPM3 NPR3 NPRL3 NPW NPY1R NQO2 NR2C2 NR2C2AP
NR2F2 NR2F6 NR5A2 NRARP NREP NRF1 NRG1 NRGN NRIP1 NRM NRP2 NSD1 NSD2 NSD3 NSFL1C NSL1 NSMAF NSMCE2 NSMCE4A NSRP1 NSUN2 NSUN4 NSUN5 NSUN5P1 NSUN5P2
NT5C NT5C3A NT5DC2 NT5DC3 NTAN1 NTAQ1 NTHL1 NTMT1 NTN1 NTN3 NTN5 NTNG1 NTPCR NUB1 NUBP2 NUBPL NUCKS1 NUCLEOLIN NUDC NUDCD1 NUDCD2 NUDCD3 NUDT1 NUDT13 NUDT14
NUDT15 NUDT17 NUDT21 NUDT3 NUDT5 NUF2 NUFIP1 NUFIP1P1 NUFIP2 NUP107 NUP133 NUP153 NUP155 NUP160 NUP188 NUP205 NUP210 NUP214 NUP35 NUP37 NUP43 NUP50 NUP54 NUP58 NUP62
NUP62CL NUP85 NUP88 NUP93 NUP98 NUS1 NUS1P3 NUSAP1 NWD2 NXF1 NXF2 NXPE3 NXPH3 NXT1 OAS3 OAZ1 OBI1 OCIAD1 ODAD3 ODC1 ODF2 OGFOD1 OGFOD3 OGFRL1 OGG1
OIP5 OIP5-AS1 OLFM1 OLFM3 OLFML2A ONECUT1 OPA1 OPA3 OPALIN OPRK1 OR10D3 OR14J1 OR2B3 OR3A1 OR51B5 OR51B6 OR7E14P OR8G2P ORAI1 ORC1 ORC2 ORC3 ORC5 ORC6 ORM2
ORMDL1 OSBPL11 OSBPL6 OSBPL8 OSCP1 OSGEP OSGEPL1 OSGIN2 OSMR OSR1 OSTF1 OTUB2 OTUD4 OTUD6B OTULIN OTX1 OVOL2 OVOS2P OXCT1 OXNAD1 OXR1 OXSR1 OXTR P2RX5 P2RY11
P2RY13 P2RY2 PA2G4 PA2G4P4 PAAF1 PABIR2 PABIR3 PABPC4 PABPC4L PABPN1 PACC1 PACRGL PACS2 PACSIN3 PADI4 PAF1 PAFAH1B1 PAFAH1B2 PAGR1 PAICS PAK1 PAK1IP1 PAK6-AS1 PALB2 PALLD
PALS2 PAM16 PAN3-AS1 PANK2 PANK4 PANX1 PAPOLA PAPOLB PAPPA PAPPA2 PAQR3 PAQR4 PAQR8 PARD3B PARD6B PARD6G PARL PARM1 PARP1 PARP16 PARP2 PARP3 PARPBP PARVB PASK
PATE2 PATL1 PAX2 PAX5 PAXBP1 PAXIP1 PAXX PBK PBX2 PBX3 PC PCBD2 PCBP1 PCBP2 PCCA PCDH11Y PCDH19 PCDH8 PCDHA6 PCDHB10 PCDHB11 PCDHB14 PCDHB15 PCDHB16 PCDHB3
PCDHB4 PCDHB8 PCDHGA4 PCED1A PCGF3 PCGF5 PCGF6 PCID2 PCIF1 PCK2 PCLAF PCM1 PCNA PCNAP3 PCNT PCNX3 PCNX4 PCOLCE2 PCSK2 PCSK6 PCYOX1L PDAP1 PDCD11 PDCD2 PDCD2L
PDCD5 PDE10A PDE12 PDE3B PDE4A PDE4D PDE5A PDE6D PDE7A PDF PDHA1 PDHX PDIA2 PDIA4 PDIA6 PDILT PDK1 PDK3 PDLIM1 PDLIM2 PDLIM3 PDLIM5 PDLIM7 PDPR PDS5A
PDS5B PDSS1 PDXDC1 PDXK PDXP PDZD8 PDZK1 PEG10 PELO PELP1 PEMT PER3 PES1 PET117 PEX10 PEX13 PEX26 PEX3 PFAS PFDN2 PFDN4 PFDN6 PFKFB3 PFKL PFKP
PFN1 PGAM1 PGAM5 PGAP2 PGBD1 PGBD4 PGBD5 PGCKA1 PGGHG PGK1 PGM2 PGP PGR PGRMC1 PHACTR3 PHB1 PHB2 PHC3 PHF10 PHF11 PHF13 PHF14 PHF19 PHF20L1 PHF3
PHF5A PHGDH PHIP PHKA1-AS1 PHOSPHO2 PHRF1 PHTF1 PHTF2 PHYKPL PI15 PI4K2B PIAS2 PIF1 PIGA PIGG PIGK PIGL PIGM PIGT PIGU PIGW PIH1D1 PIK3C2G PIM1 PIM2
PIMREG PIN1 PINX1 PIP4K2A PITHD1 PITPNA PITPNA-AS1 PITPNM2 PITPNM3 PITX1 PKD1L3 PKDCC PKIB PKM PKMYT1 PKN1 PKN2 PKN3 PKP3 PKP4 PLAA PLAAT1 PLAC4 PLAC9 PLAGL2
PLAUR PLB1 PLCE1 PLCL2 PLCXD1 PLD1 PLD6 PLEKHA8 PLEKHB1 PLEKHH3 PLEKHM3 PLEKHO1 PLIN2 PLIN5 PLK1 PLK3 PLK4 PLOD2 PLOD3 PLP1 PLP2 PLPBP PLXNA4 PLXND1 PM20D2
PMAIP1 PMCH PMCHL1 PMF1 PMM1 PMM2 PMS1 PNMA1 PNMA6A PNN PNO1 PNOC PNP PNPO PNPT1 POC1A PODNL1 PODXL PODXL2 POFUT1 POFUT3 POGK POGLUT1 POGLUT2 POGLUT3
POLA1 POLA2 POLD1 POLD2 POLD3 POLDIP2 POLDIP3 POLE POLE2 POLE3 POLE4 POLH POLN POLQ POLR1A POLR1B POLR1C POLR1E POLR1F POLR1G POLR1H POLR1HASP POLR2A POLR2C POLR2D
POLR2E POLR2F POLR2G POLR2H POLR2I POLR2L POLR3B POLR3C POLR3D POLR3F POLR3G POLR3H POLR3K POLRMT POLRMTP1 POM121 POMZP3 POP1 POP4 POP5 POP7 POPDC3 POU2AF1 POU2F1 POU3F2
PP2D1 PPA2 PPAN PPARA PPARD PPARGC1B PPAT PPCDC PPFIA1 PPFIA4 PPFIBP1 PPIA PPID PPIE PPIF PPIG PPIH PPIL1 PPIL2 PPM1D PPM1E PPM1F PPM1G PPME1 PPP1CC
PPP1R10 PPP1R12B PPP1R12C PPP1R14C PPP1R16A PPP1R26 PPP1R2C PPP1R8 PPP2CB PPP2R1B PPP2R2A PPP2R2C PPP2R3B PPP2R5C PPP2R5D PPP3R1 PPP4R1L PPP4R3A PPP4R3B PPP5C PPRC1 PPTC7 PPWD1 PQBP1 PRADC1
PRC1 PRDM11 PRDM16 PRDM5 PRDM9 PRDX4 PREB PRELID1 PRELID2 PRELID3A PRICKLE3 PRIM1 PRIM2 PRIMA1 PRKAA2 PRKACA PRKAG2-AS1 PRKAR1B PRKCE PRKCG PRKCZ PRKD3 PRKDC PRKRA PRKRIP1
PRKX PRL14L PRLHR PRMT1 PRMT2 PRMT2IP PRMT3 PRMT5 PRMT7 PRNP PRO2012 PROKR2 PRORP PROSER1 PROSER3 PROX1 PRPF19 PRPF3 PRPF31 PRPF38A PRPF38B PRPF4 PRPF40A PRPF8 PRPH2
PRPS2 PRPSAP2 PRR11 PRR14 PRR14L PRR3 PRR7 PRRC2A PRRC2C PRRG3 PRRT1 PRSS23 PRTFDC1 PRTG PRXL2C PSAT1 PSIP1 PSMA5 PSMA7 PSMB2 PSMB3 PSMB5 PSMB6 PSMB7 PSMC1
PSMC3 PSMC3IP PSMC4 PSMD1 PSMD11 PSMD12 PSMD13 PSMD14 PSMD2 PSMD3 PSMD7 PSMD8 PSME2 PSME3 PSME4 PSMG1 PSMG3 PSMG4 PSPC1 PSPH PSRC1 PTBP1 PTBP2 PTBP3 PTCD2
PTCD3 PTDSS1 PTGER2 PTGES2 PTGES3 PTGES3L-AARSD1 PTGR1 PTGR3 PTH2R PTK2 PTK7 PTMA PTMAP7 PTP4A1 PTP4A2 PTP4A3 PTPDC1 PTPMT1 PTPN11 PTPN18 PTPN2 PTPN22 PTPN23 PTPN7 PTPN9
PTPRE PTPRH PTRH2 PTTG1 PTTG2 PTTG3P PTX3 PUDP PUF60 PUM2 PUM3 PURA PURB PUS1 PUS7 PUS7L PUSL1 PVR PVT1 PWP1 PWP2 PWWP2A PXN-AS1 PYCR1 PYCR2
PYCR3 PYGO1 PYGO2 PYHIN1 QKI QPCTL QRSL1 QSER1 QSOX2 QTRT2 R3HCC1 R3HCC1L R3HDM1 RAB11FIP3 RAB23 RAB27A RAB28 RAB30 RAB32 RAB35 RAB3C RAB3IP RAB40B RAB43 RAB5IF
RAB8A RAB8B RABEPK RABGGTB RABIF RABL6 RAC3 RACGAP1 RACK1 RAD1 RAD18 RAD21 RAD23A RAD23B RAD50 RAD51 RAD51AP1 RAD51B RAD51C RAD51D RAD54B RAD54L RAD9A RAE1 RAI14
RALA RALBP1 RALGAPA1 RALGAPB RALY RAMP1 RAMP2 RAN RANBP1 RANBP3 RANGAP1 RANGRF RAP1GAP2 RAP1GDS1 RAP2B RAPGEF5 RAPGEFL1 RAPH1 RARA RARRES1 RARS2 RASAL1 RASAL2 RASGRF2 RASGRP1
RASSF1 RASSF3 RASSF4 RASSF8 RASSF9 RAVER1 RBAK RBBP4 RBBP5 RBBP6 RBBP8 RBBP9 RBCK1 RBFA RBIS RBL1 RBM10 RBM12 RBM12B RBM14 RBM15 RBM15B RBM17 RBM24 RBM25
RBM26 RBM27 RBM28 RBM33 RBM38 RBM39 RBM42 RBM8A RBMX RBMX2 RBMXL1 RBP2 RBP7 RBPMS RBPMS2 RBSN RBX1 RC3H1 RC3H2 RCC1 RCC1L RCCD1 RCE1 RCHY1 RCL1
RCN1 RCN2 RCN3 RCOR3 RDH11 RDH13 RDM1 RDX RECK RECQL RECQL4 RECQL5 REEP4 REEP6 REG1CP RELT REPIN1 RERG RESF1 RET REV1 REXO4 RFC1 RFC2 RFC3
RFC4 RFC5 RFESD RFFL RFK RFLNB RFT1 RFWD3 RFX3 RFXAP RGCC RGL3 RGMA RGMB RGS12 RGS19 RGS2 RGS3 RGS4 RHBDD3 RHBDF2 RHBDL3 RHEB RHEBL1 RHNO1
RHOBTB3 RHOH RHOT2 RIBC2 RIC8B RIF1 RIMBP2 RIMKLA RIMKLB RIMS1 RIMS2 RIMS4 RINT1 RIOK1 RIOK2 RIOX1 RIOX2 RIPPLY3 RITA1 RLIG1 RLIM RLN2 RMDN2 RMI1 RMI2
RMND1 RNA5SP486 RNASE3 RNASE4 RNASEH1 RNASEH1-DT RNASEH2A RNASEH2B RNASEH2C RND3 RNF114 RNF115 RNF125 RNF126 RNF135 RNF138 RNF145 RNF157 RNF166 RNF168 RNF182 RNF183 RNF19B RNF217-AS1 RNF220
RNF24 RNF26 RNF32-DT RNF38 RNF4 RNF40 RNF7 RNF8 RNFT2 RNGTT RNPS1 RO60 ROR1 RP1 RP1-21O18.1 RP13-122B23.3 RP6-213H19.1 RP9 RP9P RPA1 RPA2 RPA3 RPA4 RPAIN RPAP1
RPAP3 RPE RPF1 RPF2 RPIA RPL10 RPL10A RPL13P5 RPL17 RPL22L1 RPL23AP82 RPL26L1 RPL27A RPL32P3 RPL36 RPL37 RPL37A RPL39L RPL7 RPL7L1 RPN1 RPN2 RPP14 RPP25 RPP30
RPP38 RPP40 RPRD1A RPRML RPS14 RPS15 RPS15A RPS16 RPS16P5 RPS17 RPS19 RPS19BP1 RPS2 RPS21 RPS24 RPS26 RPS27A RPS6KA3 RPS6KA4 RPS6KA6 RPS6KB2 RPUSD1 RPUSD2 RPUSD3 RRAS2
RREB1 RRM1 RRM2 RRN3 RRP1 RRP12 RRP15 RRP1B RRP36 RRP7A RRP7BP RRP8 RRP9 RRS1 RSKR RSL1D1 RSRC1 RSRC2 RSU1 RTCB RTEL1 RTF2 RTKN RTKN2 RTN4
RTN4IP1 RTP3 RTTN RUFY2 RUMY1 RUVBL1 RUVBL2 RWDD1 RXYLT1 S100PBP S1PR5 SAAL1 SAC3D1 SACK1C SACK1D SACS SAE1 SAFB SAFB2 SAMD1 SAMD4B SAMHD1 SAMM50 SAP130 SAP30
SAP30BP SAP30L SAPCD2 SAR1A SARS1 SARS2 SART1 SART3 SASS6 SAXO6 SBF2-AS1 SBNO1 SBNO2 SBSN SCAF11 SCAF4 SCAI SCAMP3 SCAMP4 SCAMP5 SCAND2P SCAP SCARB1 SCARNA15 SCARNA2
SCD5 SCFD2 SCIN SCLT1 SCLY SCMH1 SCML1 SCML2 SCN3B SCN8A SCNM1 SCNN1A SCO1 SCRG1 SCRIB SDAD1 SDC2 SDE2 SDF2L1 SDHAP2 SDHB SDHD SDK2 SDR16C6P SEC14L5
SEC16B SEC22C SEC61A2 SEH1L SELENOI SELENON SELENOO SEMA3C SEMA4F SEMA6B SEMA6D SENP1 SENP3 SENP5 SEPHS1 SEPSECS SEPTIN11 SEPTIN2 SEPTIN3 SEPTIN6 SERBP1 SERF1B SERPINA6 SERPINB6 SERPINB9
SERPINE2 SERTAD2 SESTD1 SET SETD2 SETD4 SETD6 SETD9 SETMAR SETX SF1 SF3A1 SF3A2 SF3A3 SF3B2 SF3B3 SF3B4 SF3B5 SFI1 SFMBT1 SFN SFPQ SFR1 SFSWAP SFT2D2
SFTPA2 SFXN1 SFXN2 SFXN3 SFXN4 SGCB SGCD SGF29 SGK1 SGK3 SGO1 SGO2 SGTA SH2D1A SH3BP1 SH3BP2 SH3BP4 SH3D19 SH3GL1P2 SH3PXD2B SHANK1 SHANK3 SHCBP1 SHISA9 SHLD1
SHLD2 SHMT1 SHMT2 SHQ1 SIAE SIAH1 SIAH2 SIDT2 SIGMAR1 SIK2 SIK3 SIM2 SIMC1 SIN3A SINHCAF SIRPA SIRT5 SIVA1 SIX2 SIX4 SKA1 SKA2 SKA3 SKIL SKP2
SLA2 SLAIN1 SLBP SLC10A3 SLC13A5 SLC15A4 SLC16A1 SLC16A10 SLC16A3 SLC16A7 SLC16A9 SLC17A6 SLC18B1 SLC19A1 SLC19A2 SLC1A4 SLC1A5 SLC22A19 SLC22A26 SLC22A5 SLC22A6 SLC23A2 SLC23A3 SLC24A5 SLC25A11
SLC25A12 SLC25A15 SLC25A17 SLC25A19 SLC25A2 SLC25A22 SLC25A23 SLC25A24 SLC25A25 SLC25A27 SLC25A28 SLC25A30 SLC25A32 SLC25A33 SLC25A37 SLC25A39 SLC25A3P1 SLC25A5 SLC25A5-AS1 SLC25A51 SLC26A2 SLC26A6 SLC26A9 SLC27A2 SLC27A4
SLC27A5 SLC27A6 SLC28A2 SLC29A1 SLC29A3 SLC2A1 SLC2A4RG SLC2A8 SLC30A1 SLC30A4 SLC30A8 SLC31A1 SLC32A1 SLC35A4 SLC35B1 SLC35B4 SLC35E2B SLC35E3 SLC35F2 SLC35G1 SLC36A4 SLC37A2 SLC37A4 SLC38A10 SLC38A6
SLC38A7 SLC39A10 SLC39A14 SLC39A3 SLC39A4 SLC39A6 SLC39A8 SLC39A9 SLC3A2 SLC46A1 SLC47A1 SLC49A4 SLC4A2 SLC4A4 SLC4A7 SLC52A1 SLC52A2 SLC5A1 SLC5A3 SLC60A2 SLC66A1 SLC67A2 SLC68A1 SLC6A11 SLC6A17
SLC6A6 SLC6A9 SLC71A2 SLC71A3P SLC7A1 SLC7A11 SLC7A14 SLC7A2 SLC7A5 SLC7A5P2 SLC7A6OS SLC7A7 SLC9A6 SLC9A7 SLC9B1 SLCO1C1 SLCO2A1 SLCO3A1 SLCO4A1 SLF1 SLF2 SLFN9 SLIRP SLITRK4 SLITRK5
SLITRK6 SLX1A SLX9 SMAD5 SMAD9 SMAGP SMARCA4 SMARCA5 SMARCB1 SMARCC1 SMARCC2 SMARCD1 SMC1A SMC2 SMC3 SMC4 SMC6 SMCHD1 SMCO4 SMG1 SMG1P1 SMG7 SMG7-AS1 SMG9 SMIM12
SMIM13 SMIM2 SMIM8 SMN2 SMNDC1 SMOX SMPX SMTN SMURF1 SMYD4 SMYD5 SNAPC1 SNAPC5 SNHG1 SNHG10 SNHG12 SNHG15 SNHG16 SNHG20 SNHG3 SNHG32 SNHG4 SNHG6 SNHG7 SNORA21
SNORA28 SNORA68 SNORA71A SNORA72 SNORD104 SNORD124 SNORD50B SNORD68 SNORD89 SNRNP200 SNRNP25 SNRNP40 SNRNP48 SNRNP70 SNRPA SNRPA1 SNRPB SNRPC SNRPD1 SNRPD2 SNRPD3 SNRPE SNRPF SNRPG SNRPN
SNTB1 SNTB2 SNTG1 SNTN SNU13 SNX10 SNX18 SNX20 SNX24 SNX32 SNX5 SNX8 SOBP SOCS3 SOCS4 SOD2 SON SORBS2 SORBS3 SORD SOWAHA SOX1 SOX11 SOX3 SP3
SP4 SPA17 SPAG5 SPANXA2 SPAST SPATA13 SPATA33 SPATS2L SPC24 SPC25 SPCS3 SPDL1 SPEM1 SPEN SPICE1 SPIN4 SPIRE1 SPIRE2 SPMIP3 SPN SPOUT1 SPPL2B SPRED1 SPRN SPTA1
SPTBN1 SPTBN2 SPTLC1 SRA1 SRBD1 SRC SRCAP SRD5A1 SREK1IP1 SRF SRFBP1 SRGAP2 SRGAP2B SRGAP3 SRGN SRI SRP68 SRPK1 SRPRA SRPRB SRR SRRD SRRM1 SRRM2 SRRT
SRSF1 SRSF10 SRSF12 SRSF2 SRSF3 SRSF4 SRSF6 SRSF7 SRSF8 SRXN1 SS18L2 SSB SSBP1 SSBP3 SSBP4 SSH1 SSH2 SSNA1 SSR3 SSR4P1 SSRP1 SSU72 SSX2IP ST18 ST6GAL1
STAG1 STAM STAM2 STAMBPL1 STAP1 STARD10 STARD13 STARD7 STARD8 STARD9 STAT5B STAU2 STC1 STC2 STEAP1 STIL STIM2 STIMATE STING1 STIP1 STK17A STK17B STK24 STK26 STK38
STK39 STK4 STK40 STMN1 STMN3 STOM STOML2 STOML3 STON2 STRAP STRBP STRN STT3A STT3B STUB1 STX2 STXBP4 STXBP5 STXBP6 STYK1 STYX SUB1 SUFU SUGP2 SUGT1
SULT1A4 SUN1 SUPT16H SUPT20H SUPV3L1 SURF2 SURF6 SUSD3 SUSD4 SUV39H1 SUV39H2 SUZ12 SUZ12P1 SVIP SYAP1 SYCE2 SYCP3 SYDE1 SYNCRIP SYNE2 SYNJ2 SYP SYS1-DBNDD2 SYT9 SYTL3
SYTL4 SYTL5 SZRD1 TAAR9 TACC3 TACO1 TADA1 TADA2A TAF11 TAF15 TAF1A TAF1B TAF1D TAF2 TAF3 TAF4 TAF4B TAF5 TAF5L TAF6 TAF6L TAF8 TAF9 TAFA2 TAFA5
TAGAP TAGLN2 TAL1 TAMALIN-AS1 TAMM41 TANGO6 TAOK1 TAOK2 TAP2 TAPT1 TARBP2 TARDBP TARDBPP1 TARS1 TARS2 TAS2R14 TASOR TASOR2 TASP1 TATDN2 TATDN3 TBC1D10B TBC1D16 TBC1D22B TBC1D24
TBC1D28 TBC1D30 TBC1D31 TBC1D4 TBC1D8 TBCA TBCCD1 TBCD TBCE TBL1X TBL1XR1 TBL1Y TBL3 TBP TBPL1 TBR1 TBX1 TBX18 TBX2 TBX20 TBX5-AS1 TBXAS1 TCAIM TCEA1 TCEANC2
TCERG1 TCF19 TCF20 TCF21 TCF3 TCFL5 TCHP TCL6 TCOF1 TCP1 TCP11L1 TDG TDH TDP1 TDRD1 TDRD3 TDRG1 TEAD1 TEAD2 TEAD4 TEDC1 TEDC2 TELO2 TENT4A TENT4B
TENT5D TERF1 TERF2 TERT TET1 TET3 TEX10 TEX14 TEX15 TEX19 TEX2 TEX30 TEX41 TEX9 TFAM TFAP2C TFB1M TFB2M TFDP1 TFDP2 TFF1 TFF2 TFF3 TFR2 TFRC
TGDS TGFB1 TGFB3 TGFBR3 TGFBRAP1 TGIF2 TGM2 TGS1 THADA THAP10 THAP11 THAP12 THAP4 THAP5 THAP7 THAP9 THAP9-AS1 THEM4 THNSL1 THOC1 THOC5 THOC6 THOP1 THRAP3 THSD4
THUMPD2 THUMPD3 THYN1 TIAL1 TIAM1 TIAM2 TICRR TIE1 TIFA TIGD1 TIGD7 TIMELESS TIMM10 TIMM13 TIMM17A TIMM17B TIMM21 TIMM22 TIMM23 TIMM44 TIMM50 TIMM8A TIMM8B TIMM9 TIMP4
TIPARP TIPARP-AS1 TIPE1 TIPIN TJP2 TK1 TKFC TKT TLCD3A TLCD4 TLE1 TLK2 TLL2 TLN2 TLNRD1 TLR11 TM2D2 TM7SF3 TM9SF1 TMA16 TMCO6 TMED5 TMED8 TMEFF1 TMEFF2
TMEM102 TMEM107 TMEM108 TMEM109 TMEM11 TMEM123 TMEM126A TMEM126B TMEM138 TMEM141 TMEM147 TMEM14B TMEM151B TMEM160 TMEM161A TMEM168 TMEM170A TMEM177 TMEM182 TMEM185B TMEM201 TMEM203 TMEM209 TMEM216 TMEM223
TMEM229B TMEM237 TMEM245 TMEM250 TMEM259 TMEM267 TMEM33 TMEM35A TMEM37 TMEM38B TMEM41A TMEM47 TMEM51 TMEM52 TMEM54 TMEM64 TMEM67 TMEM68 TMEM70 TMEM74 TMEM80 TMEM97 TMF1 TMOD3 TMPO
TMPO-AS1 TMPRSS15 TMPRSS3 TMSB15A TMTC1 TMTC3 TMTC4 TMX1 TMX2 TMX3 TMX4 TNC TNFAIP8 TNFRSF10A TNFRSF10A-DT TNFRSF10B TNFRSF10D TNFRSF13C TNFRSF19 TNFRSF21 TNFRSF25 TNFSF11 TNIP3 TNK2 TNPO1
TNPO2 TNPO3 TNRC18 TNRC6C TNS1 TOE1 TOMM22 TOMM34 TOMM40 TOMM5 TOMM6 TONSL TOP1 TOP2A TOP3A TOPBP1 TOR1A TOR1AIP2 TOR3A TOX2 TOX3 TP53 TP53BP2 TP53I11 TP53RK
TP63 TP73 TPBG TPD52L1 TPI1 TPM1 TPM2 TPM3 TPM3P9 TPP2 TPRKB TPT1-AS1 TPTE2P2 TPX2 TRA2B TRABD TRAF2 TRAF3 TRAF3IP2-AS1 TRAF3IP3 TRAIP TRAP1 TRAPPC10 TRAPPC13 TRAPPC2
TRBV21-1 TRDMT1 TREML4 TRERF1 TRIB2 TRIM11 TRIM13 TRIM14 TRIM17 TRIM28 TRIM29 TRIM36 TRIM39-RPP21 TRIM45 TRIM47 TRIM49 TRIM59 TRIM61 TRIM65 TRIM69 TRIM7 TRIM8 TRIOBP TRIP13 TRIR
TRMT1 TRMT10C TRMT11 TRMT13 TRMT2B TRMT5 TRMT6 TRMT61A TRNAU1AP TRNT1 TRO TROAP TRPC5 TRPC6 TRPM6 TRPM8 TRPV3 TRUB1 TSC22D1 TSEN15 TSEN2 TSEN34 TSEN54 TSFM TSHZ1
TSHZ2 TSHZ3 TSKU TSLIG1 TSLIG3A TSLIG3B TSN TSNAX TSPAN33 TSPAN5 TSPAN6 TSPEAR-AS1 TSPOAP1-AS1 TSPYL3 TSR1 TSR3 TSSC4 TTBK2 TTC13 TTC27 TTC28 TTC28-AS1 TTC39A TTC39C TTC4
TTC7A TTF1 TTF2 TTI1 TTI2 TTK TTL TTLL12 TTLL4 TTLL5 TTPAL TTTY14 TTTY15 TUBA1B TUBA1C TUBA3C TUBA3D TUBA4A TUBA4B TUBB TUBB2A TUBB3 TUBB4B TUBB6 TUBB7P
TUBD1 TUBE1 TUBG1 TUBGCP3 TUBGCP4 TUBGCP5 TUFM TWNK TXLNG TXNDC12 TXNDC5 TXNL4A TXNL4B TYMS TYMSOS TYRO3 TYROBP TYSND1 TYW3 TYW5 U2AF1 U2AF2 U2SURP UACA UBA1
UBA2 UBAC1 UBALD2 UBAP2L UBC UBE2C UBE2D1 UBE2D2 UBE2D3 UBE2E3 UBE2G2 UBE2I UBE2K UBE2M UBE2N UBE2O UBE2Q1 UBE2QL1 UBE2S UBE2T UBE2W UBE3A UBE3B UBE3D UBE4B
UBIAD1 UBL4A UBL7 UBQLN1 UBQLN4 UBR2 UBTF UBXN2B UBXN8 UCHL1 UCHL3 UCHL5 UCK1 UCK2 UCKL1 UEVLD UFD1 UGGT1 UGGT2 UGT1A UHMK1 UHRF1 UHRF2 UIMC1 ULBP1
ULBP3 ULK3 ULK4 UMOD UMPS UNC13A UNC13D UNC5B UNG UNKL UPF1 UPF2 UPF3B UQCC1 UQCC2 UQCC3 UQCC4 UQCC5 UQCC6 UQCRC1 UQCRFS1 URB1 URB2 URI1 UROD
USB1 USE1 USP1 USP12 USP13 USP14 USP15 USP21 USP22 USP25 USP26 USP27X USP28 USP3 USP31 USP36 USP37 USP39 USP40 USP45 USP46 USP48 USP5 USP6NL USP7
USPL1 UTP11 UTP14A UTP15 UTP18 UTP20 UTP23 UTP25 UTP4 UTP6 UVSSA UXS1 UXT VANGL1 VARS1 VARS2 VASH1 VAT1L VAV2 VAV3 VCL VCPKMT VDAC2 VDAC3 VEGFA
VEPH1 VGF VIRMA VKORC1 VKORC1L1 VMA21 VMN1R178 VMN2R71 VOPP1 VPS13A VPS13A-AS1 VPS4A VPS50 VRK1 VRK2 VTI1A VWA5B2 VWA8 VWCE VXN WAPL WARS1 WASF2 WASHC1 WBP11
WDCP WDHD1 WDR12 WDR17 WDR18 WDR27 WDR3 WDR33 WDR36 WDR4 WDR43 WDR46 WDR5 WDR53 WDR59 WDR62 WDR74 WDR75 WDR76 WDR77 WDR89 WEE1 WFDC11 WFIKKN2 WFS1
WLS WNK1 WNK3 WNT2B WNT3 WNT5B WRAP53 WRAP73 WRN WRNIP1 WTAP WWC1 WWC2-AS2 WWOX WWTR1-AS1 XAB2 XK XPNPEP3 XPO1 XPO4 XPO5 XPO6 XPO7 XPOT XRCC2
XRCC3 XRCC4 XRCC5 XRCC6 XTBD1 XXYLT1 XYLB XYLT1 XYLT2 YAF2 YARS1 YARS2 YBX1 YBX2 YBX3 YDJC YEATS2 YEATS4 YES1 YIF1B YKT6 YLPM1 YME1L1 YRDC YTHDC2
YWHAE YWHAG YWHAH YWHAQ YY1 ZBED3-AS1 ZBED4 ZBED5 ZBTB10 ZBTB11 ZBTB14 ZBTB2 ZBTB24 ZBTB25 ZBTB37 ZBTB38 ZBTB44 ZBTB49 ZBTB5 ZBTB7A ZBTB8A ZBTB8B ZBTB9 ZC3H10 ZC3H12C
ZC3H18 ZC3H8 ZC3HAV1 ZC3HAV1L ZC3HC1 ZCCHC14 ZCCHC2 ZCCHC3 ZCCHC4 ZCCHC9 ZDHHC12 ZDHHC13 ZDHHC18 ZDHHC20 ZDHHC5 ZDHHC6 ZEB1 ZEB1-AS1 ZFAND2A ZFAND2B ZFAND4 ZFAS1 ZFP1 ZFP273 ZFP365
ZFP37 ZFP41 ZFP420 ZFP668 ZFP69 ZFP69B ZFP791 ZFP811 ZFP91 ZFR ZFYVE28 ZGRF1 ZHX3 ZIC3 ZMYM1 ZMYM6 ZMYND10 ZMYND11 ZMYND19 ZMYND8 ZNF100 ZNF101 ZNF106 ZNF107 ZNF114
ZNF124 ZNF138 ZNF141 ZNF142 ZNF143 ZNF146 ZNF160 ZNF165 ZNF184 ZNF195 ZNF200 ZNF202 ZNF207 ZNF215 ZNF219 ZNF22 ZNF230 ZNF232 ZNF239 ZNF252P-AS1 ZNF257 ZNF26 ZNF267 ZNF273 ZNF280C
ZNF280D ZNF286A ZNF296 ZNF30 ZNF311 ZNF317 ZNF321P ZNF326 ZNF331 ZNF343 ZNF35 ZNF354A ZNF354B ZNF366 ZNF367 ZNF37A ZNF37BP ZNF385A ZNF385B ZNF391 ZNF395 ZNF397 ZNF428 ZNF43 ZNF440
ZNF445 ZNF451 ZNF462 ZNF467 ZNF473 ZNF480 ZNF485 ZNF492 ZNF493 ZNF496 ZNF503 ZNF507 ZNF511 ZNF518A ZNF518B ZNF519 ZNF526 ZNF527 ZNF542P ZNF547 ZNF551 ZNF562 ZNF57 ZNF576 ZNF584
ZNF586 ZNF587B ZNF589 ZNF592 ZNF593 ZNF595 ZNF598 ZNF608 ZNF614 ZNF618 ZNF628 ZNF639 ZNF653 ZNF664 ZNF668 ZNF669 ZNF670 ZNF672 ZNF674-AS1 ZNF675 ZNF677 ZNF678 ZNF680 ZNF681 ZNF684
ZNF688 ZNF689 ZNF695 ZNF696 ZNF702P ZNF703 ZNF711 ZNF713 ZNF718 ZNF721 ZNF738 ZNF768 ZNF77 ZNF770 ZNF771 ZNF775 ZNF777 ZNF789 ZNF800 ZNF81 ZNF813 ZNF826P ZNF829 ZNF837 ZNF85
ZNF850 ZNF853 ZNF883 ZNF891 ZNF92 ZNF93 ZNG1A ZNHIT2 ZNHIT6 ZNRD2 ZNRF1 ZNRF3 ZPR1 ZRANB1 ZRANB3 ZSCAN25 ZSCAN4 ZSWIM2 ZSWIM4 ZW10 ZWILCH ZWINT ZXDA ZXDC ZYG11A

Study: GSE22533
